Organism: Homo sapiens
Source: Enrichr library LINCS L1000 Chem Pert
Set type: genes differentially expressed after treatment with a drug or compound
Resource: https://clue.io/

Up-regulated or higher (1):
MAN1C1

Down-regulated or lower (9):
VCAN, EFNA1, SERPINE1, CRIP2, BAMBI, DNAJC12, TMEM45A, POSTN, CDKN2A

Gene set: LJP009 A549 24H-KIN236-10
